Set: Genes Up-Regulated In Mouse Microglia During Aging PMID26001565
Species: Homo sapiens
Database: Enrichr library HDSigDB Human 2021
Study: PMID:26001565
Set type: gene signatures collected for Huntington's disease research
Resource: https://www.hdinhd.org/

Genes (272):
CD48, IFITM1, IFIT3, SLAMF9, RPS24, IFITM2, AXL, EIF1AX, TANK, LGALS3, CST7, FCGR3A, DUSP1, MRC1, PCDHB15, TNFSF13B, ATP6V0E1, RPS15, DAAM1, EGR2, CCL3L3, RAB3D, OAS1, UBE2E2, TRIM59,
EGLN3, PYHIN1, FRAT1, RPL22L1, S100A9, GNPTAB, CCL4, IGF2R, CIRBP, IRF9, ECHS1, ANXA2, ACOT7, CHST1, CD22, LGALS3BP, GPNMB, CLIC4, CCL4L2, CCL3, NUP210, APOBEC3H, HLA-DQA1, TIAL1, TPM4,
APOBEC3G, ANXA3, MT1X, ALCAM, MNDA, ST8SIA6, TRPV4, RPL38, CAPG, TMEM154, HLA-DRB1, MS4A6A, ITGAX, PLEK, APLP2, GM2A, CD44, CD274, IL1B, CSTB, IMPACT, C4B_2, RPL28, SERPINE1, MS4A6E,
IER3, MDFIC, SH3BGRL, APOBEC3D, SDC3, RELL1, SLFN12L, COX6C, TP53INP2, UHRF1, CXCL13, GHR, RAP2B, HLA-DRB4, OPTN, GUSB, PDGFA, VCAM1, ID2, EPSTI1, SLC2A1, CPEB1, CLEC1A, PARP12, HLA-DRB3,
APOE, CD52, BCL2L2, GCNT2, SLC2A14, HECTD2, CD83, CD93, PABPC1, HLA-DQB1, IFIT2, IFIT1, SRGN, GPC1, EIF3F, CCL3L1, PDGFC, SLAMF8, SELENOW, SH3BP2, PIK3CB, SLC2A6, ARSG, CXCL10, NAALAD2,
LAT2, FBXO39, ATF3, CD36, CTSE, CH25H, B2M, RPL39, SHTN1, C4B, LGALS1, AOAH, CD69, LMNB1, ST14, CLEC4A, IL1R1, KCNJ12, STAT2, CD9, CLEC7A, FLT1, SLC2A3, VAT1, PLAUR,
CXCR4, OASL, EGR1, SMPDL3A, IFI30, HERC3, OASL2P, RPL3, RPL36A, MS4A4A, TGFBI, HSD17B7, ZNF641, FRAT2, FTH1, NCAPG2, CD63, C4A, SREBF2, RPS9, TLR2, RPL34, TRIM25, ANXA5, CXCL16,
GPR65, MIF, S100A8, USP41P, SRXN1, TRAK2, APOBEC3B, ADAR, IFIT1B, CD74, RAB21, CSF1, RASSF3, RPS3, CCL18, HLA-DRB5, RAB7B, GLTP, CCL15, ANXA2P2, HLA-DQA2, HMGN3, HLA-DMA, RPS11, NPM1,
MYO9B, EPB41L3, C3, KCNJ18, TBC1D8, SLC39A4, MMD, SH3PXD2B, PI4K2B, BRI3, RPS8, LDLRAD3, FCGR3B, IFITM3, SLFN12, APOBEC3F, SLC39A12, PSMB9, TSBP1, LOX, XDH, HLA-DQB2, JAG1, CCL4L1, CCL23,
LY9, CDKN2A, LTF, IQGAP1, DHX58, BBS12, ANXA4, BNC2, BCL6, CYBB, MS4A4E, HAAO, FXYD5, ELL2, MARCKSL1, INSIG1, RPL9, CYFIP2, USP18, CDC42EP3, COX6A2, CXCL14, FGL2, TRAPPC2L, EIF1AY,
STAT1, PARP14, COLGALT1, MMP12, ADSS1, PABPC3, RPL36AL, TTYH2, CAPN1, IGF1, GPR84, RSAD2, PRDX5, PLP2, IL2RG, ACOT9, PDE2A, RAI14, SPP1, CHST2, MT2A, TPD52
